Organism: Homo sapiens
Source: Harmonizome dataset Tahoe Therapeutics Tahoe 100M Perturbation Atlas
Set type: drug perturbation
Association: gene-drug perturbation associations by differential expression of gene following drug perturbation
Measurement: gene expression by RNA-seq

Increased expression (100):
PTMA, EEF2, PKM, TMSB4X, ITGB1, POTEF, PABPC1, ERO1A, EEF1A1, ZNF292, ADAM10, EML4, RTN4, TXNRD1, EZR, B2M, AHNAK, SCD, ZFAND3, RHOA, MINDY2, PYGB, SSBP2, HSP90B1, KMT2E,
ACTG1, CITED2, NCKAP1, PDE4D, ZEB1, UBR5, PPP3CA, EGFR, HSPA5, PPP2R2A, DYRK1A, NAMPT, CCNL1, SRRM2, HSP90AB1, KDM3A, WAC, KIF5B, RNF145, NCEH1, TFG, CDC73, SPTAN1, LPP, MACF1,
GAPDH, LDHA, ADAM9, QKI, HDAC9, FXR1, ANKRD11, NBAS, CNOT6L, CALR, ARL15, GSK3B, DSCAM, HNRNPA1, SETD5, DSTN, BMP2K, EIF4A2, BRWD1, FLNB, SYNCRIP, HSPA9, PHIP, NPM1, RERE,
SNX9, PRRC2C, TXNIP, HNRNPD, LUC7L2, DOCK3, PTBP2, AMOTL2, STRN3, JMJD1C, RAD23B, VMP1, BTBD9, ROCK1, XPO1, RPL13A, ANXA1, GARS1, USP3, VGLL4, SPATS2L, CRIM1, EIF4A1, PDGFC, PPP2R5E

Decreased expression (100):
RBMS3, CPED1, PDE4B, B3GALT1, INPP4B, BMP10, CACNB4, SLC1A3, FHIT, IMMP2L, CAMKMT, RFC3, DIAPH3, TTC28, MYOF, PATJ, GBE1, NAV2, LRPPRC, SOX6, SLC5A3, CENPE, ASPH, TBC1D22A, NBEA,
TPT1, MAPK8, GPHN, RRBP1, MTHFD1L, SDK1, CSE1L, RPS13, ZNF655, RSF1, FER1L6, NUP98, RPL9, PRELID2, CCDC138, NEBL, RPS21, ANKHD1, MDM2, RAD18, CUX1, SERPINB6, ASCC3, SEMA3A, GSE1,
CSTF3, GPATCH2L, GLS2, COMMD10, ENOSF1, TANC2, MSH4, HJURP, CDKL1, PCSK5, SLC60A2, TRAF3, FARP2, PSPC1, SCFD1, UNC5C, FBXO34, MEIS2, CENPF, CAMK1D, CDR2, PDE10A, GNB5, ATAD2, SUPT3H,
GOSR1, SBF2, PPP2R3A, SRP19, ZC3H12C, RPS6KA3, PDE7B, TUBA1C, PRH1, SLC33A1, LINC02798, HERC4, NUSAP1, DENND1A, EHBP1, TUBB, SCG5, SLC2A13, TOP2A, SMAD4, GALNT1, MRPS6, ANKUB1, BCOR, BABAM2

Set: Adenine_SNU-1
Adenine perturbation in SNU-1 cell line (Tahoe Therapeutics)
